# GSE200352_5_v_3_pparg_mouse

Organism: Mus musculus (genes given as human orthologs)
Source: Harmonizome dataset RummaGEO Gene Perturbation Signatures
Set type: gene perturbation
Association: gene-gene perturbation associations by differential expression of genes across RNA-seq samples from NCBI GEO
Measurement: gene expression by RNA-seq

f lf ko liver gender female hepatocyte specfic ppargamma 16 weeks control diet (34 weeks) disease state healthy mouse vs hf ko liver gender male hepatocyte specfic ppargamma 16 weeks high fat diet (34 weeks) disease state steatosis (RummaGEO, )

Increased expression (634):
ABCB10, ABCG2, ABHD17C, ACOT11, ACSL4, ACSM5, ACTR2, ADAM9, ADAMTS19, ADGRV1, ADH4, ADI1, ADORA1, AFF1, AFTPH, AGXT2, AHCYL2, AIFM3, AKR1A1, ALAS2, ALDH7A1, ANKRD40, ANTXR2, AOX1, AP2A2,
APLP2, APPBP2, AQP4, ARF6, ARHGAP12, ARHGAP26, ARHGAP6, ARL6IP1, ARSA, ARSB, ASPH, ATF6B, ATG4A, ATG5, ATG7, ATP6V1A, ATP8B4, AVL9, B4GALT5, BAAT, BCAP29, BCL2L1, BCR, BDNF, BET1,
BLOC1S6, BLTP3A, BPNT1, BRIP1, BSCL2, C2CD2, C2orf69, C6, C8A, C8B, C9orf72, CA3, CA5B, CAD, CALM1, CALR, CAPN1, CAPN8, CAPNS1, CAPZA2, CASP9, CAST, CCDC122, CCDC30, CCDC85C,
CCN1, CCNG1, CCSER2, CD151, CDC42, CDCA2, CDH15, CDH18, CDH2, CEBPE, CELA1, CENPC, CEP43, CFL1, CHAC2, CHMP3, CHPT1, CHRM3, CISD2, CITED2, CLDN1, CLIC5, CLN5, CLPB, CLPTM1L,
CLPX, CMPK1, CMTM6, COL27A1, COL5A3, COMT, CSK, CTDSP1, CTNNA1, CTNND1, CXADR, CYB5B, CYFIP1, CYP2F1, CYP2R1, CYP2U1, CYP4V2, CYP7B1, DAAM1, DAGLB, DARS2, DCAF11, DCAF12, DCK, DCTN4,
DDX1, DDX50, DEPDC7, DEXI, DHCR24, DHRS1, DHRS11, DHX29, DHX32, DIAPH1, DNAAF9, DNM2, DOCK8, DOP1B, DPY19L1, DPY19L3, DUS1L, DUSP14, DUSP19, DUSP4, DYNLL2, DYRK2, E2F1, E2F2, E2F3,
EFCAB3, EIF2AK3, EIF4E, EIF4G3, EIF5, ELAC2, ELOVL3, ENPP2, ENPP3, ENPP5, ENSA, ENTPD5, EPHX1, ERGIC1, ERLIN1, ERMP1, ESCO2, ESD, ETFBKMT, ETNK1, EVI5, EXOC4, EXOC6, F2R, FAABTP,
FADS6, FAM131C, FAM149A, FAM8A1, FANCB, FBXL3, FBXO40, FEN1, FEZ2, FGD4, FITM1, FMO5, FNDC3A, FPGT, GALM, GALNT10, GAS2, GAS7, GATB, GBE1, GCLC, GCLM, GDA, GFM2, GHITM,
GIMD1, GLDC, GLO1, GMCL1, GNA13, GNA14, GOLM1, GOPC, GPAM, GPC1, GPS1, GRM8, GSKIP, GSR, HABP4, HAPSTR1, HCRTR2, HERPUD2, HLTF, HMGXB4, HNMT, HOGA1, HPRT1, HSD17B12, HSD17B7,
IARS2, IDE, IFIH1, IKBKG, IL1RAPL1, IMMT, INSC, INVS, IPMK, IPO9, IRAK1, ISCU, ISOC1, ITFG1, ITGAV, ITGB1, JAK2, JPT2, KCP, KCTD17, KCTD7, KDM4C, KIF3B, KLHL2, KMO,
KMT5A, KPNA4, KPNB1, KYNU, L2HGDH, LACTB, LAMP1, LAMP2, LAP3, LARGE1, LARP1B, LASP1, LCP1, LDAH, LDHD, LDLR, LETM1, LGALS8, LIG4, LMBRD2, LNX2, LONP1, LONRF1, LRRC58, LYN,
MAGT1, MAP2K1, MAP3K14, MAP3K20, MAPK6, MAPK9, MAPKAPK2, MARCHF2, MARCHF8, MARK3, MARS1, MB21D2, MBLAC2, MCL1, MCM10, MCM3, MDFIC, MED19, MEMO1, MGAT5, MGST1, MIP, MLF2, MLST8, MMP15,
MN1, MOSPD2, MPI, MPP1, MROH1, MRPS27, MSANTD4, MSMO1, MSRA, MTM1, MTMR14, MTMR6, MTNR1A, MXI1, MYEF2, MYH10, MYH9, MYPN, NACC1, NAF1, NALF2, NARS1, NCAM2, NCKAP1, NECAB1,
NEK2, NHERF1, NIPAL3, NLN, NOX4, NPEPPS, NQO2, NSD2, NT5DC1, NUAK1, NUBP1, NUBP2, NUDT4, NUDT7, OCIAD2, OGFRL1, OLA1, OLFM3, OMA1, OMD, OPA3, ORMDL1, OSBP, OTUD1, OTUD7B,
PACSIN2, PAFAH1B1, PALS2, PAPOLA, PAPSS1, PARVA, PASK, PCYOX1, PCYT1A, PDCD10, PDCD4, PDIA6, PDSS2, PEDS1, PELI1, PEPD, PERP, PFKL, PGAM1, PGM3, PGPEP1, PGRMC1, PHC2, PHF14, PHF20,
PHF6, PHTF2, PHYH, PI4K2A, PIGK, PIGT, PIK3R3, PITPNA, PITX3, PKP4, PLEKHA1, PLEKHF2, PLEKHM1, PLPBP, PMPCB, PMS1, PNKD, PNLIPRP1, POLR3G, PON2, PPA1, PPM1B, PPP1R21, PPP1R3C, PPP1R9A,
PPP6C, PROS1, PRUNE1, PSMA1, PSMA4, PSMB7, PSMC4, PSMD11, PSMD14, PSMD2, PSMD7, PSMD8, PTER, PTK2, PTPRD, PTPRJ, QPRT, RAB1A, RAB23, RAB2A, RAB5C, RAB7A, RABEP1, RAF1, RAP2A,
RAP2C, RASSF3, RASSF8, RCOR1, RDX, REXO2, RFC1, RHEB, RIGI, RIPK1, RNF11, RNF123, RNF125, RNF139, RNF141, RNF181, RNF19B, RNF44, RPA1, RPS6KC1, RPTOR, RRAGC, RUFY1, S100A1, SAA4,
SASH1, SCAMP1, SCAMP5, SCFD1, SCP2, SDR9C7, SEC24D, SEL1L, SELENOF, SELENOH, SELENOT, SEMA5B, SEPHS2, SERP1, SESN3, SGMS2, SGPL1, SH3BP2, SH3D19, SH3PXD2A, SHC1, SHROOM3, SKP1, SLC10A2, SLC11A2,
SLC15A5, SLC25A17, SLC26A4, SLC30A5, SLC33A1, SLC35B1, SLC35D1, SLC35D2, SLC35D4, SLC35E3, SLC35F2, SLC39A11, SLC41A2, SLC46A3, SLC67A2, SLC68A1, SLC6A6, SMAD2, SMAP1, SMC2, SMCR8, SMIM13, SMIM14, SMPD1, SMURF1,
SNAP23, SNAP47, SNIP1, SNPH, SNRPN, SNTB1, SNX7, SOCS7, SORD, SPATA3, SPG7, SPOP, SPPL2A, SPSB3, SPSB4, SRR, SSR1, ST3GAL3, STARD13, STARD4, STEAP4, STK24, STK38L, STOM, STRADB,
STXBP3, STXBP4, STXBP6, SUGCT, SUMF1, SUMO3, SUSD4, SVIL, SYT3, SYTL4, SZRD1, TADA1, TAFA5, TBCB, TBCD, TC2N, TCAIM, TCHH, TDO2, TESK2, TEX2, TGFA, TIAM2, TLE3, TMCC1,
TMEM123, TMEM14A, TMEM243, TMEM250, TMEM260, TMEM33, TMEM38B, TMEM43, TMEM69, TMEM71, TMX2, TNFRSF14, TOP3A, TOPBP1, TOPORS, TOR1AIP1, TOR1AIP2, TPGS2, TPK1, TPM3, TPMT, TPRG1L, TPRKB, TRAF3, TRAPPC9,
TREH, TRHDE, TRIM2, TRIP4, TRMT5, TSPAN9, TTC39C, TTC9C, TTLL12, TWSG1, TXNDC5, TXNRD1, UBA5, UBAP1, UBE2F, UBE2K, UBXN4, UFM1, UGDH, UGT3A1, ULK2, UNKL, UPP1, USP10, USP12,
USP14, USP24, USP32, USP5, UXS1, VCL, VCP, VMP1, VPS18, VPS26C, VPS35, VPS41, VPS8, WARS1, WASHC2C, WASHC4, WBP1, WDR41, WWTR1, XDH, XRCC6, YAF2, YARS2, ZBTB18, ZBTB33,
ZBTB7B, ZBTB9, ZFAND2A, ZFYVE1, ZMPSTE24, ZNF367, ZNF445, ZNF652, ZNRF2

Decreased expression (529):
A1BG, ABCD2, ABCG5, ABHD14A, ACBD6, ACER3, ACP3, ACRBP, ACTR8, ADCK2, ADCY10, ADGRG2, ADGRL1, ADPGK, ADRB2, AFM, AGGF1, AHSG, AKAP5, AKAP8, ALAS1, ALKBH6, AMIGO2, ANAPC5, ANGPTL4,
ANKRD10, ANKRD24, ANO8, AOC2, APBB3, APCS, APOA5, APOC3, APOH, APOM, ARAF, ARRDC4, AS3MT, ASB3, ASPDH, ASPG, ATP23, ATP5PD, AUP1, B3GAT3, BAIAP2L1, BANP, BBS2, BCAT2, BCL2L11,
BICD2, BORCS7, BORCS8, BTD, BTF3, BZW2, C1S, CA2, CABLES1, CACNA2D2, CALCOCO1, CANT1, CAPN10, CASP8, CBFA2T3, CBLB, CBX3, CBX7, CCDC159, CCDC163, CCDC191, CCDC39, CCDC57, CCND1, CCNL2,
CCS, CD226, CD7, CDA, CDK17, CDK2, CDKN2C, CEP131, CEP95, CERKL, CFAP251, CFP, CHCHD7, CHIC1, CLASRP, CLK2, CLK4, CNPY2, CNST, COL20A1, COX17, COX7A2L, CPN1, CPSF4, CPSF7,
CRAT, CSTPP1, CTSW, CUX2, CYP17A1, DAZAP1, DCAF6, DCDC2B, DCP1B, DCT, DDB2, DDX39B, DDX5, DECR2, DENND4B, DENND6B, DFFA, DHRS13, DISP2, DIXDC1, DNAJC7, DVL1, EBPL, EDARADD, EEF1A1,
EEF1B2, EEF1D, EEF2, EHBP1L1, EHHADH, EIF2A, EIF3F, EIF3G, EIF3H, EIF4B, ELMOD3, ELOVL6, EMP2, EVA1C, EVC, EVC2, EWSR1, F10, F12, F7, FABP5, FAM110C, FAM167B, FAM78A, FAM89A,
FAU, FBRSL1, FBXL6, FGF13, FMO1, FMO2, FMO3, FMO4, FNDC4, FRAS1, FSD1L, FUOM, FUS, FUT8, FXYD1, FXYD7, G6PD, GABBR2, GADD45B, GALNT2, GASK1A, GCAT, GCSAM, GFOD2, GGCT,
GIMAP8, GLOD5, GLRX3, GNL2, GOT1, GPAT3, GPC6, GPCPD1, GRAMD4, GRIA3, GRIK5, GRK3, GRK4, GRN, GRPEL2, GTPBP3, GYS1, GYS2, HACL1, HAS3, HGFAC, HJURP, HMG20A, HNRNPA1, HNRNPD,
HNRNPDL, HNRNPH1, HNRNPL, HSBP1L1, HSPA12A, HYAL2, IAH1, IFNAR2, IGFBP1, IGFBP2, IL15RA, IL17C, IL17RB, IMPDH2, IRAK1BP1, IRX2, ITGA2, ITGA4, JAZF1, JOSD2, KANK3, KCND1, KDM6A, KIN, KIZ,
KLHL26, KNG1, KXD1, KYAT3, LAMA5, LCK, LEPR, LGALS4, LHPP, LIME1, LIMK2, LIPC, LRATD2, LRFN4, LSR, LUC7L, LUC7L2, MAN2C1, MAP6, MAST3, MAU2, MCRIP2, MEF2D, MERTK, METAP1D,
MLLT3, MLYCD, MPC2, MPG, MPRIP, MROH2A, MRPL15, MRS2, MS4A12, MSANTD2, MSH5, MTERF3, NAA10, NAA20, NAA80, NACA, NAXD, NCEH1, NCOA5, NENF, NEURL4, NFATC2, NINL, NIPAL1, NISCH,
NLRP6, NONO, NOP53, NOTUM, NPM1, NR1I2, NR1I3, NT5E, NTRK2, NTRK3, ODAD1, OSBPL7, OXA1L, PAN2, PAPSS2, PAXBP1, PCBP2, PCTP, PDE4C, PDK1, PEMT, PEX11A, PFDN5, PHB2, PHF24,
PIK3AP1, PIM3, PITPNM2, PKIG, PLA1A, PLAAT3, PLBD1, PLCXD1, PLIN2, PLIN5, PLPP5, PLPPR1, PLPPR2, PLTP, PNN, PNPLA2, PNPLA5, POFUT4, POLR1C, POLR3GL, POR, PPP2R5A, PRDM9, PRLR, PRPF38B,
PRPF39, PRPF40B, PTGFR, PTPN22, PXMP4, PYGO1, QPCT, QTRT1, QTRT2, RAB30, RAB9A, RABGGTB, RACK1, RADX, RBM39, RBM5, RGS16, RHBDD2, RIMBP2, RIMS4, RNF145, RNF149, RNF225, RP9, RPIA,
RPL10A, RPL11, RPL13, RPL13A, RPL14, RPL15, RPL17, RPL18, RPL18A, RPL21, RPL22, RPL23, RPL23A, RPL24, RPL26, RPL27, RPL27A, RPL28, RPL3, RPL30, RPL31, RPL32, RPL34, RPL35, RPL35A,
RPL36, RPL36A, RPL37A, RPL38, RPL4, RPL6, RPL7, RPL7A, RPL8, RPL9, RPLP0, RPLP1, RPLP2, RPS10, RPS11, RPS13, RPS14, RPS15, RPS15A, RPS16, RPS17, RPS18, RPS19, RPS2, RPS20,
RPS23, RPS24, RPS25, RPS26, RPS27A, RPS28, RPS29, RPS3, RPS3A, RPS4X, RPS5, RPS6, RPS7, RPS8, RPS9, RPSA, RSAD1, RTF2, RUFY4, RXFP1, SAFB2, SALL1, SAMM50, SCNN1A, SCO2,
SEC31B, SEPTIN1, SEPTIN6, SERPINC1, SETD4, SGPP2, SHF, SHROOM1, SIN3B, SLC10A1, SLC12A9, SLC13A2, SLC16A11, SLC16A5, SLC22A5, SLC23A2, SLC25A22, SLC25A28, SLC25A34, SLC25A45, SLC27A1, SLC29A1, SLC35G1, SLC38A6, SLC39A5,
SLC4A9, SLC6A19, SMIM1, SMYD2, SNAI3, SOAT2, SOD1, SORBS3, SPATA31F3, SREK1, SRGAP3, SRSF5, SRSF7, SSR2, ST3GAL5, ST3GAL6, STAMBPL1, STARD8, STX1A, SULT1A1, SWI5, TAF1D, TAFA2, TBC1D23, TBC1D8,
TBX2, TBX6, TCF24, TCF25, TCF7L1, TECR, TENT5A, TFCP2, TFPT, THY1, TIAL1, TINAGL1, TLE6, TM6SF2, TMEM191C, TMEM50B, TMEM87A, TNIK, TNNI3, TRIM24, TRMT1, TRPC1, TRPT1, TSEN15, TXNIP,
TYMP, UNC79, UNK, UQCC6, USE1, USPL1, VEGFA, VKORC1, VWCE, XPA, YBX1, YBX3, YEATS2, ZCCHC4, ZFPM1, ZG16, ZMYND8, ZNF182, ZNF205, ZNF23, ZNF276, ZNF280D, ZNF358, ZNF384, ZNF511,
ZNF653, ZPR1, ZSCAN26, ZSCAN30

Study: GSE200352
Link: https://rummageo.com/term-search?q=GSE200352
